MCF7 UNC0379 10NM 24H
Homo sapiens, Enrichr library Sciplex Drug Perturbation Signatures 2025

Set type: genes differentially expressed after treatment with a drug or compound
Resource: https://jaspar.elixir.no/

Up-regulated or higher (499):
AAK1, ABCA3, ABCC1, ABCC5, ABHD12, ABHD17C, ABL1, ACADVL, ADAMTS19, ADISSP, AEBP2, AK1, ALCAM, ANKRD28, ANKRD50, ANKS1B, AP2A2, ARHGAP24, ARHGAP26, ARHGEF28, ARID2, ARL13B, ARPP19, ARTN, ASF1B,
ASTN2, ATF7IP2, ATP1B1, ATP2A3, ATXN2, AUP1, B4GALT1, BAG3, BCAR3, BCAS3, BCAS4, BCL2L1, BICD1, BICDL1, BMPR1A, BOD1L1, BRAF, BRCA2, BRD10, BTBD7, CACNA1D, CADM1, CALCR, CASK, CBX1,
CCNB1IP1, CD63, CD9, CDC27, CDYL2, CEMIP2, CENPE, CENPP, CENPT, CHD9, CHLSN, CHPF, CHST12, CIP2A, CKAP4, CLDN4, CLIC4, CLINT1, CLPTM1, CLSTN1, CLU, CNNM4, COG5, COL12A1, COL4A5,
CORO1C, COX6A1, CPA6, CPAP, CPLANE1, CREBBP, CSRP1, CST3, CTCF, CTDSPL2, CTPS2, CTSD, CWC27, CXXC5, CYP24A1, DAAM1, DAPK3, DBF4B, DCDC2, DCPH1, DDX3X, DHCR24, DHCR7, DHTKD1, DIAPH1,
DLC1, DLG5, DMXL1, DNAJC1, DNAJC2, DNMBP, DOCK1, DOCK4, DOP1A, DPP8, DRAM1, DROSHA, DSCC1, DST, DSTN, DTNBP1, DYM, DYNC1H1, EEA1, EFHD1, EIF2AK3, EIF5, ELAPOR1, EML5, EMP2,
ENOX2, EPS8, ERBB4, ERMP1, ERO1A, ERRFI1, ESR1, ESYT2, FAM133B, FAM177A1, FAM193B, FAM234A, FANCB, FAR1, FASN, FCHO2, FCHSD2, FDFT1, FERMT2, FHIP1A, FIGN, FKBP4, FLNB, FOXJ3, FOXK2,
FZR1, GAN, GANAB, GAPVD1, GART, GATAD2B, GK5, GMCL1, GNAS, GNGT1, GOLPH3, GON4L, GPC6, GPHN, GPR137C, GPRC5A, GRAMD1A, GREB1L, GRHL2, GRN, H2AC6, HAUS2, HELZ, HERC1, HIF1A,
HIPK3, HM13, HNRNPR, HS6ST3, HSCB, HSD17B4, HSDL2, HSPA8, IDH2, IGFBP5, IL6ST, ILKAP, IMMT, IP6K2, IRS1, ITGB5, ITSN2, JMJD1C, JMJD8, JMY, JTB, KARS1, KATNA1, KDM3A, KDM5A,
KDM5B, KIF13A, KIF14, KIF22, KIF27, KIF4A, KMT2A, KRT18, KRT8, KRTAP11-1, LAMTOR1, LARGE1, LDLR, LGALS3BP, LIN52, LITAF, LLGL2, LMNA, LOC102724023, LONRF2, LRP1B, LRRC1, LSM7, LTBP1, LURAP1L,
MACROD2, MAGI3, MAGT1, MALRD1, MAPK9, MAVS, MAZ, MBOAT1, MBOAT7, MDM2, MIDEAS, MKI67, MKRN1, MLXIP, MMP16, MNAT1, MND1, MRPL37, MRPS25, MSI2, MTMR12, MTMR3, MYBL1, MYH9, MYL12A,
MYOF, MZT2A, NAMPT, NDUFV3, NEK7, NEO1, NFAT5, NFYC, NHSL1, NLK, NOTCH3, NPC2, NPEPPS, NR3C1, NR6A1, NRAS, NRCAM, NRG3, NRP1, NSD2, NSMCE2, NT5DC3, NTN1, NUCB2, NUDCD3,
NUMB, NUP210L, OS9, PACS1, PALLD, PARD6B, PAWR, PBX1, PBX3, PCMTD1, PCYOX1, PDCD4, PDE7A, PDE8A, PDGFA, PDZRN3, PERP, PEX14, PGRMC1, PHC3, PHF20, PIK3C2A, PIP5K1A, PKM, PLCB4,
PLCH1, PLXDC2, PLXND1, PMEPA1, PNPLA8, POGZ, POLR2A, POLR3A, PPM1D, PPP1R13L, PPP2R2C, PPP2R2D, PPP2R5E, PRELID1, PREX1, PRKAG2, PRKAR2A, PRPSAP2, PRUNE2, PRXL2A, PSMA3, PSMA5, PSMB1, PSMB4, PSMB5,
PSMD6, PSPC1, PTGES2, PTPN12, PTPN21, PUM2, QRICH1, RAB10, RAB11FIP3, RAB3D, RAB3GAP1, RABEP1, RABEP2, RABGAP1, RABGAP1L, RAD18, RAD23A, RAD51, RAD51B, RAPGEF2, RAPH1, RDH11, REPS1, RGS6, RHPN2,
RIPK2, RMND1, RMND5B, RNASEH1, RNF10, RNF115, RNF149, RPL37A, RPN2, RPRD2, RPS6KB1, RRAS2, RSBN1L, RTN3, RUFY1, RUFY2, RYK, SCARB1, SCD, SCMH1, SCUBE2, SEC63, SEM1, SEMA3C, SETD3,
SETD5, SF3B1, SFSWAP, SFXN2, SIPA1L3, SIVA1, SKA2, SLC19A1, SLC1A5, SLC22A23, SLC24A3, SLC25A25, SLC35D2, SLC38A2, SLC39A10, SLC5A6, SLC71A2, SMARCC2, SMG6, SMYD3, SNRPB, SORCS1, SPAG7, SPATS2, SPDEF,
SPIDR, SPOPL, SPPL3, SPRED2, SPTAN1, SPTSSB, SRFBP1, SSBP2, SSBP4, SSH2, SSRP1, ST7L, STARD10, STAU2, STC2, STK39, SUGP2, SULF2, SULT2B1, SUMO2, TADA1, TAF12, TAF2, TALDO1, TANC2,
TAOK1, TBC1D12, TBC1D5, TBC1D9B, TENM3, TENT5A, TET3, TFAP2C, TFF1, THSD4, TLK2, TM9SF3, TM9SF4, TMEM147, TMEM164, TMEM192, TMEM44, TMEM64, TMEM65, TMEM87A, TMEM97, TMPRSS4, TNRC18, TNRC6C, TPD52,
TPM4, TRERF1, TRIM33, TRIM37, TRPC4AP, TSPAN12, TTC21B, TTC3, TXNDC12, TYW1B, UBE2M, UBE2R2, UBE4B, UBR1, UBR3, UGDH, UIMC1, URI1, USP32, USP34, UTP18, VAV3, VCL, VMP1, WASHC4,
WDR20, WDR26, WDR33, WEE1, WIPF2, WNK1, WWOX, WWP1, WWTR1, XBP1, XPR1, YIPF4, YME1L1, YWHAZ, ZC2HC1A, ZFAND3, ZFAND6, ZFP36L1, ZHX3, ZMYND8, ZNF367, ZNF398, ZNF618, ZSWIM6

Down-regulated or lower (499):
ABHD3, ABR, ABTB2, ACBD6, ACTG1, ADAR, ADCY1, ADGRG6, ADNP, AGAP1, AHCTF1, AMMECR1, ANAPC16, ANK3, ANKRD11, ANO6, AP1G1, AP3B1, APBB2, APLP2, APP, APPBP2, ARHGAP35, ARHGDIA, ARHGEF3,
ARID4A, ARSD, ASAP1, ASAP2, ASCC2, ASCC3, ASH1L, ATP2A2, ATP5MC2, ATP9A, ATRNL1, ATXN1, ATXN7L1, AVL9, BAZ1A, BAZ2B, BCL2, BCL9L, BICRAL, BID, BMP7, BMPR2, BPTF, BRD1, BRD4,
BRI3BP, BRIP1, BTBD9, CACNA1C, CALR, CAMTA1, CANX, CAPNS1, CAPZB, CBX5, CCDC57, CCDC88C, CCND1, CCNT1, CCT2, CD46, CD81, CDC42, CDC42BPB, CDK13, CDK5RAP2, CDKAL1, CDV3, CELF1, CENPB,
CEP135, CEP15, CFAP44, CHD1L, CHD6, CIZ1, CLASP1, CLASP2, CLTC, CMBL, CMIP, CMYA5, CNBP, CNOT4, COG8, COX6C, CRABP2, CRIM1, CSDE1, CSNK1A1, CSNK2A2, CSTPP1, CTNNA1, CTNND2, CUL1,
CUX1, CYB561, CYP1B1, DAD1, DCAF7, DCP2, DDX10, DDX42, DDX56, DENND1A, DENND1B, DHX15, DNM2, DOCK7, DOP1B, DPEP2, DPYD, DSCAM, DSPP, DTNA, DYNC2H1, E2F3, ECE1, EDF1, EEF1A2,
EEF1D, EEF2, EIF2AK2, EIF2S1, EIF3E, EIF4B, EIPR1, ELF2, ELP2, EMC3, EMSY, EPS15L1, ERBB3, ERBIN, ERCC3, ETF1, EVL, EXOC6, FAF1, FAM174B, FANCD2, FAU, FBXL17, FBXL18, FGF13,
FLNA, FNDC3B, FOXO1, FOXP1, FOXRED2, FXYD3, G3BP1, GALC, GALNT11, GAPDH, GATAD2A, GEMIN5, GFRA1, GGA2, GNA12, GNAQ, GNB2, GNPDA1, GNPNAT1, GOLGA4, GOLGB1, GPATCH8, GREB1, GRINA, GSE1,
H1-10, H3-3B, HACD2, HEATR6, HECTD4, HELZ2, HIP1, HIPK2, HLCS, HMGB1, HMGN1, HNRNPA2B1, HNRNPC, HNRNPU, HS3ST3A1, HSP90AA1, HSP90AB1, HSPB1, HSPD1, IFI27, IFI6, IGF1R, ILF3, INPP4B, INTS2,
IREB2, IRF2BPL, ISG15, ISG20L2, ITM2B, JARID2, KANTR, KAT6B, KAZN, KCNK6, KHSRP, KLHL27, KMT2C, KMT2E, KRT19, KYNU, LAMC1, LARP1B, LOC112694756, LRRFIP2, LSG1, MAP4, MAP4K4, MAP7, MAPK6,
MARCHF6, MAST4, MCM6, MECP2, MED13, MED13L, MGAT5, MPP2, MREG, MROH1, MRPL13, MRTFA, MYH14, MYL6, NCKAP5, NCOA2, NCOA3, NDUFS1, NEBL, NECAB1, NECTIN2, NEDD4, NEMF, NFATC2, NFIB,
NHERF1, NKAIN1, NLN, NOP58, NOTCH2, NT5C2, NUCB1, NUCKS1, NUP155, NUP205, NUP62, OGA, OGFR, OLA1, ORAI2, OSBPL10, PA2G4, PABPC1, PARD3, PATJ, PCBP3, PCDH7, PCED1B, PCLO, PDIA6,
PDXK, PFN1, PGRMC2, PHAX, PHB2, PHF14, PHIP, PI4KB, PIAS1, PIEZO1, PIGN, PIP4K2A, PKN2, PLCB1, PLEC, PNISR, POLR1A, POLR1B, POTEF, PPDPF, PPFIA1, PPIG, PPM1H, PPP1R21, PPP2R3C,
PPP2R5C, PPP4R1, PPT1, PRCC, PRIM2, PRKCE, PRKCSH, PRKD2, PRRC2B, PRRC2C, PSMB2, PTBP3, PTCD3, PTMA, PTMS, PTPRA, PTPRG, PUS7, QSER1, RAB22A, RAB28, RAB31, RAB7A, RAD21, RAD51C,
RALGAPB, RALY, RANBP17, RANBP9, RASA2, RBM14-RBM4, RBM17, RBM26, RBMX, RCOR1, RDH13, RDX, RERE, REST, REV3L, RNASE1, RNASE3, RNF103-CHMP3, RNF130, RNGTT, RPL10A, RPL11, RPL12, RPL21, RPL23A,
RPL26, RPL27A, RPL28, RPL29, RPL30, RPL32, RPL35, RPL35A, RPL36, RPL36A, RPL37, RPL4, RPL6, RPL7A, RPL8, RPLP0, RPLP1, RPS14, RPS15, RPS17, RPS18, RPS19, RPS2, RPS20, RPS25,
RPS27, RPS27A, RPS28, RPS29, RPS3, RPS4X, RPS6, RPS8, RPS9, RRP36, RRP7A, RSF1, RUSF1, S100A10, S100A11, SACK1H, SATB2, SBF2, SBNO1, SCAMP2, SCN8A, SDC1, SDK1, SENP5, SEPTIN9,
SET, SETX, SFPQ, SGCG, SH3BGRL, SH3D19, SIPA1L1, SKIL, SKP1, SLC35E1, SLC38A1, SLC39A6, SLC52A2, SLC7A2, SMG1, SMIM44, SNTB2, SNX1, SNX24, SPTBN1, SQSTM1, SRPK2, SRSF10, STAG2, STAT1,
STRN3, SYAP1, SYT12, SYTL2, TASOR2, TATDN1, TBC1D22A, TBL1X, TBL1XR1, TCERG1, TEAD1, TET2, TFDP2, THOC2, TIAL1, TJP1, TMEM181, TMEM245, TMF1, TMOD3, TMSB10, TMSB4X, TPR, TPT1, TRA2A,
TRAM1, TRIM25, TRIM56, TRIP11, TRIR, TRPS1, TSC22D1, TTC27, TTC39B, TUBB, TUG1, UACA, UBAP2L, UBB, UBE2E2, UBE2H, UBE2Z, UBTF, UBXN4, UNC45A, USP14, USP25, USP6NL, USP7, USP8,
VAPB, VEZF1, VGLL4, VPS53, VPS72, WASHC5, WDPCP, WDR70, WDR83OS, XPOT, XRCC3, XRCC4, YWHAE, ZC3H14, ZC3HAV1, ZMYM2, ZNF292, ZNF431, ZNF518A, ZNF652, ZNF766, ZNF800, ZRANB3, ZZZ3
